Organism: Homo sapiens
Source: Harmonizome dataset LINCS L1000 CMAP CRISPR Knockout Consensus Signatures
Set type: gene perturbation
Association: gene-gene associations by differential expression of gene A following perturbation of gene B
Measurement: gene expression by L1000 assay

Increased expression (248):
FTH1, NIBAN1, TIMM22, RNASE1, S100A9, AMIGO2, MT1E, SSBP2, CHI3L1, MT1X, TPSAB1, EPHX1, HTRA1, APOD, IPO13, VTCN1, LCN2, STC2, GADD45A, PLK2, PTK2B, CLEC2B, ENC1, H1-2, PLAAT3,
IGFBP1, BIK, FN1, PPP1R3C, MT1G, H2BC12, WASL, XIC, CNN3, SMURF2, HDAC9, ALOX5, TPST2, JCHAIN, SNAI2, CLEC3B, SERPINB2, CLGN, PFN2, HNMT, SOX9, PLAAT4, CHAC1, ANXA4, CHI3L2,
GPNMB, KRAS, CP, FGG, CD9, CYP1B1, MT1F, ADO, COL4A5, CCL20, MICAL2, EMP3, ARHGAP29, TFPI2, LGALS3, SFN, KRT5, S100A2, VAV3, S100A8, MPC2, GPRC5A, DEFA4, WTAP, ADAM9,
CNTN1, CPSF4, SUPV3L1, APOBEC3G, IER5, SCPEP1, STK26, G0S2, NUPR1, PLPPR1, TNFSF10, GFAP, CRISP3, H2BC5, CYB5R1, TSPO, PDGFC, MLPH, KRT23, SPON2, RGL1, AKR1C2, FGB, TM4SF1, SLC2A6,
NT5E, PITX3, FCGR2B, ARHGEF2, PRG2, SCGB2A2, NAV3, CFB, CTSD, ITGB4, PMP22, GLA, EFHD1, UCHL1, ARHGAP22, SCRG1, AK4, SIKE1, BAD, NKX3-1, COCH, ANXA1, F3, ZNHIT1, PEG10,
MBL2, C3, TAX1BP3, ACSL4, PRKAR2B, DDIT3, AZGP1, PLD3, MZB1, JAG1, SMYD3, GOLT1B, CTBS, CX3CR1, VAMP8, PSTPIP2, SGCE, ELOVL5, CST6, HABP2, SLC38A6, CLC, IL1R1, ACSL3, MAN1C1,
MT1M, RAP2B, AKR1C1, RNF167, HSD17B2, MAOA, KRT15, ARL4C, GLRX2, C1orf54, GPX3, TDO2, SAT1, APOC2, PCOLCE2, EML3, TM4SF4, HP, DPP4, PXDC1, HAUS3, EPX, MT1H, SMAD7, CSRP1,
CTSK, KRT14, DKK1, CSF1, ZFP36L1, SDCBP, MS4A3, GPR137B, GSTM3, TGFBI, GSDME, CEBPB, GGT1, MT1HL1, TRIM8, SH3BGRL, SLC38A1, ZNF395, RALA, CROT, BBX, HSPA2, RRAS, NPC2, ARMCX6,
LTF, EHD2, KRT19, NAMPT, MINK1, NR0B1, NPRL2, S100A11, LRIG1, RGS20, IFT25, CLCN4, GNA11, TGFB1, ADIRF, POP7, FGA, RAMP1, CAPG, GLUD1, GPRC5B, DEFB1, RGS2, IGLL1, DIMT1,
EFHD2, C1orf115, STEAP1, PLOD2, TFPI, CCDC88A, ATP5MJ, STX8, UROD, OAT, PDGFA, KAT2B, GNLY, DUSP5, CD59, TOB1, QSOX1, SLC25A16, GNG11, VEGFC, C2, MXRA7, AKR1B1

Decreased expression (248):
TFF1, CEACAM5, PAN2, MAP7, EEF1A2, HBB, PTCH1, PCSK1, KLF6, NEBL, NELL2, PTPRN2, LIG1, IMPA2, LGALS13, HOXC6, CD200, AOPEP, RPS6KA1, CXCL12, OLFM1, ASF1B, XPO7, CHGB, MCF2L,
IFRD2, GAB2, SORL1, CD93, MMP12, SCNN1A, CDH1, SYT1, RET, HCP5, GPA33, FHL1, HLA-F, KIF20A, ETS2, EIF4EBP1, RETREG1, TIMM17B, HLA-DPA1, MDFIC, PDE4B, U2AF1, HSPB1, CCN2, NLGN4X,
ACAA2, DAG1, ECPAS, IL27RA, TSPAN8, SPARC, CALCA, RAD23B, AURKB, CCNA2, FGFR1, SET, NR4A1, TARBP1, NEDD9, TRIP13, APOLD1, GCH1, ANXA3, PRDX2, MAP3K5, SEMA4D, NR4A2, TADA2A, ANOS1,
ADCY3, ASH2L, SLC22A4, RNASEH2A, PRUNE2, TFF3, FAIM, PTBP3, ICMT, DLST, LMNB1, PLCB4, CSGALNACT1, ACKR3, INSR, SYK, PSIP1, MYBL2, ANXA6, RMND1, TMEM176B, SRP72, AHI1, CPT1A, TIA1,
ERAP2, TNNC1, GPC3, TRH, PRC1, SFRP1, L1CAM, GRIA2, MEN1, L1TD1, HOXB7, CACNA2D2, FERMT1, ASAP1, TMEM204, SRSF1, STON1, ANKS1B, LYZ, POU4F1, HEPH, TUBB2B, BIRC5, CPE, PBK,
PLEKHA1, MSX1, GALNT12, HTATIP2, IVNS1ABP, PAFAH1B3, ZDHHC11, CXADR, NEFM, EDNRB, FAR2, TRIM14, OIP5, HSDL2, DCTN4, NME4, STK10, CEP43, ENPP2, KLF7, PXDN, CENPF, PCSK1N, MAB21L2, AGTPBP1,
TFDP1, GNAL, SLC16A5, PLCB1, USP11, ATP5F1B, NFE2L3, KMT2A, SMC2, BCLAF1, PDK4, ADAT1, BUB1, ZYX, ELAVL1, BTBD3, PER1, RPS4Y1, FKBP5, DONSON, FKTN, ADAMTS1, MTUS1, PDZD2, ASPM,
THAP9-AS1, ATP8A1, BAX, CDK5R1, PLN, NCAPG2, HEY1, SELL, PRKACA, LRP4, PGAP1, PAK1, HYOU1, NPM1, PGD, CARMIL1, MCM10, HNRNPA2B1, RPH3AL, C7, CD55, PRSS16, ALDOC, NUCKS1, HNRNPM,
ECH1, MKI67, TYMS, ILK, NAAA, NR2F2, PALLD, SLC35A5, NID1, TLE4, HNRNPA1, FOXE1, EGR3, OCRL, BRD7, DCPH1, MYL6B, MAL, ROR2, FUS, FBXO21, RAD23A, NINL, PRMT1, CYP2B6,
PRPH, PROM1, HSP90B1, SNAP25, MST1, DLAT, TMED9, CHEK2, LAMP3, COL10A1, AKAP8, TOP2A, EXOC5, PCBP1, DDR2, UBXN7, NCAPD2, EIF4G1, PSMC3, SCAMP1, SPAG5, UNC13B, SCD5

Set: EHBP1L1
EH domain binding protein 1-like 1.  (NCBI Entrez Gene Database, 254102)
Link: https://ncbi.nlm.nih.gov/gene/254102
